Organism: Homo sapiens
Source: Harmonizome dataset NIBR DRUG-seq U2OS MoA Box Gene Expression Profiles
Set type: drug perturbation
Association: gene-drug perturbation associations by differential expression of gene following drug perturbation
Measurement: gene expression by RNA-seq

Increased expression (6):
- RPS29 (ribosomal protein S29)
- MLF2 (myeloid leukemia factor 2)
- PRDX5 (peroxiredoxin 5)
- NDUFA9 (NADH:ubiquinone oxidoreductase subunit A9)
- HDGF (heparin binding growth factor)
- RPS21 (ribosomal protein S21)

Decreased expression (3):
- RPL11 (ribosomal protein L11)
- MAGED1 (MAGE family member D1)
- RBFA (ribosome binding factor A)

Gene list: AF-81-JB15_0.1uM
Dose=0.1uM, Ketoconazole (Novartis, 47576)
Link: https://pubchem.ncbi.nlm.nih.gov/compound/47576
